Organism: Homo sapiens
Source: ChEA3 benchmark signatures
Content: genes that go up after a single transcription factor is knocked out, knocked down or overexpressed (GEO study)

Genes (378):
PTGFRN, CTDSP2, RPL15, CTSB, MYOF, XPOT, UGCG, TPT1, RHOB, ARFGEF1, RPLP0, YES1, RPS25, RPS15A, NOMO2, CCDC6, HLA-B, DDOST, RPS17, SMG1, CSDE1, GNA13, AHNAK, CCNG1, ALCAM,
SENP5, KDM5B, DNAJC3, GNAS, MORF4L1, CYP1B1, EFR3A, HIF1AN, ERP29, PPP1R15B, DYNC1H1, HSP90B1, RPL35A, PTPN11, ITPK1, RPS29, CTSA, LRPPRC, YAP1, STK38, RPS21, EIF2S1, SERP1, KITLG, KMT2A,
NHERF1, SEPHS2, RAB7A, PLEC, EIF3C, RAB10, PLK2, SRRM2, CXCL12, CDV3, HSPD1, EIF4G2, JPT1, FTH1, ADGRG1, PLOD2, P4HB, PIEZO1, SPTAN1, SQSTM1, NRBP1, PTPRF, HIPK3, HSPA5, CTSD,
RTN4, IBTK, FRS2, KCTD20, SRPRA, RAP2C, TRAF4, SLC39A1, STC2, GOLGA4, RPL27, NOMO3, ATP5F1A, RPL23, RNF114, AMFR, TMEM245, TP53I11, ZNF664, EIF5, SYNGR2, SSR1, AARS1, SLC40A1, ATL3,
REEP3, CRABP2, STX3, EEF1D, TMED2, PTEN, HLA-C, CAND1, CLTC, ARF3, NRIP1, TRIB3, RPSA, DERA, BAZ2A, MED13L, EEF1A2, CLCN3, RPL12, RPL17, RPS27, KRT19, PABPC1, ATP6V1G1, DICER1,
AVL9, CTNNB1, WNK1, LAPTM4B, RPS10, ARL8B, ARHGAP32, ENTPD6, RPS8, VDAC1, ATP5F1B, DCAF7, SEPTIN9, DNAJB11, PTPN14, GSE1, PIP4K2C, UBE2Z, NACA, EIF3E, ARHGEF12, JAK1, ARHGAP35, PAK2, HSPA13,
CBX5, RPL22, HNRNPU, CLDN4, RAD23B, PCBP2, HYOU1, NDST1, RCN1, PSEN1, CTTN, MKNK2, AGO2, MRFAP1, PNRC2, GHITM, PRDX1, TARS1, TNKS2, ADAM9, EIF4A2, GNS, RPL4, EIF4G1, KIF1C,
ESRP1, PTP4A1, GMFB, TNRC6A, RPS19, ITGB1, GALNT2, KIF1B, KRT80, MICB, SCRN1, PPT1, RNF213, NF1, CANX, MAN2A1, OLFM1, RPL9, NHSL3, TCEA1P2, CAPRIN1, ANKRD52, RPS18, DLG5, RPL3,
NAP1L1, S100A11, SEL1L, PRRC2B, GARS1, EIF1, SHC1, GNPDA1, AP2B1, TMBIM6, KPNB1, ERMP1, DCP2, HUWE1, GXYLT1, LAMP1, NSF, RPL26, SLC7A5, RPL6, KIF5B, DDIT3, AFF4, DDX42, RAB6A,
TP53I3, RPL27A, RPL19, CHD7, TRAM1, RPL37, RPS23, USP9X, LMO4, SPINT1, RPL7, LAMP2, NOMO1, SLC3A2, TWF1, CCDC47, HNRNPC, SORT1, CNN2, DIP2B, DYNLL2, CSNK1A1, ATP13A3, FOXA1, RPS13,
PICALM, IPO7, EEIG1, RPL11, RNF11, ATXN7L3B, IGF2R, NNT, RPS3A, NSD1, APP, FZR1, SORL1, SARS2, GAPDH, PRSS8, SIAH2, LCOR, CNOT12, UBC, VDAC2, EEF2, ERO1A, DDX21, RPL21,
APOE, TFRC, RPS3, MTRNR2L12, TMEM132A, ZFP91, SUDS3, ANKHD1, UBR5, RPS6, EIF4B, COL12A1, GALNT18, RPN2, RAB11FIP1, ARL6IP1, AP2M1, NOTCH2, MAP1LC3B, DVL3, SLC25A6, DCAF6, TACSTD2, RPL13A, WWP1,
KRAS, RAB11FIP4, YWHAZ, KRT18, TAB2, HSPB1, UQCRC2, SUCO, BTG1, DCTN5, RPS2, SLC11A2, RPS20, TM9SF3, TXNRD1, SEPTIN8, RPL23A, UHMK1, XBP1P1, MAPRE1, H3-3B, PDCD4, APLP2, NCOA3, PPP1CB,
RPLP1, PLBD2, RPS7, ST14, GREB1, NUP210, PANK3, ATP6AP1, ENAH, UBR4, SEC61A1, CAMSAP2, MUC1, CCND1, EIF2S2, DUSP3, NEU1, SLC6A6, PURB, PGAM4, MTHFD2, SRXN1, PDIA3, FXR1, RPLP2,
CLIP1, YWHAB, NQO1, HSPA9, RPS24, CLU, RPS27A, FNDC3B, SLC25A3, EEF1A1, NPM1, NPEPPS, RPL37A, NAA50, TOB1, RPL31, YWHAG, ATP6V1B2, EHD1, RPL5, GPRC5C, KRT8, API5, RPL8, HOMER2,
CA12, TNPO1, EEF1G

Experiment: ZMAT4 SIRNA T47D HUMAN GSE79586 RNASEQ UP
